Silenced gene: TRMT1
Species: Homo sapiens
Database: CM4AI KOLF21J CRISPRi Gene Perturbation Atlas, Harmonizome

Up-regulated genes (258):
CATSPER3, SLC17A8, CD180, CHST10, ARMC1, ANKRD61, MYRIP, OR2B11, OR2A25, GRAP, ZNF319, TGFBR3, ZNF593OS, GDF9, ABCB9, SLC16A8, TMEM45B, GARIN1A, NACA2, HMGCS2, KCNC2, C10orf67, OCSTAMP, SHD, SSNA1,
USP2, SMLR1, CAPS, STRC, OR51M1, GPR20, PDK4, SPINK6, SPAG8, S100G, UCP1, HYAL3, ACOX1, NMBR, USP46, DMTN, CYSRT1, GRPR, DNM3, BAHCC1, TSPAN1, FKBP2, DRC5, TFEC, ITIH2,
FAM161B, FABP3, GADL1, FGFBP1, FOXD4L1, IGSF11, MYADML2, DUOX2, RPL21, ACSM1, CACHD1, EPB41L4A, THSD1, MGAT4D, GBP4, TMEM61, MAGEA2, SIRT2, SLC44A4, LILRB5, GLRA3, GPR151, IZUMO3, AGO3, GNA15,
TOPAZ1, SLC36A2, SEMA3F, ADRA1B, PRPF6, FOXM1, GGT6, CASQ1, KCNK7, TP73, PRR20G, BSND, ATP4B, SPACA4, CARTPT, PPP1R3G, RIPK2, TAS2R13, GPBAR1, OR56A4, LEP, MT1A, NCF1, GGNBP2, CKS2,
FGD2, AASDH, CYP2A6, CCDC187, FMOD, REP15, NRG2, HTR3C, ERAS, STUB1, KLF1, RPL36, NPIPB7, USP5, ADM, SLC41A2, CFLAR, MMP3, MTM1, OLAH, GPX1, RGS22, RTL5, KLHL6, CSF1R,
SEPTIN12, CASP4, ASTL, CUL4B, PTH1R, ZIC4, PKLR, GNAI3, OSTF1, GLOD5, KLRB1, ANXA13, PHYHIP, FAM222A, PMIS2, CNTN6, CXCL16, C1QTNF2, TARBP2, GPR85, TMEM88, RASL11B, MAGEB3, ZC3H7A, PCDHGB2,
SRD5A2, CDKN2A, SIAE, CCER2, EEF1A1, TMEM86A, MYO7B, HNF1B, IFT25, PTH2, MAPK8IP1, LINC02798, GRIN2C, NUP62CL, TDRD6, C9orf43, PLK1, TGM5, BATF2, CPLANE1, TMIGD1, ERVFRD-1, PABPC1L2B, RP1, TMED10,
ADH1C, PPAN, CLDN22, CFB, INHBB, ZSWIM7, KIF4B, DLX5, GLUL, AMIGO1, KLRC4, CRIP1, RABEP1, PLEKHB1, ABCA9, XCL1, MYO1G, DIPK1C, TRMO, HRH3, HIGD2B, PRELID1, CSF3R, CRB1, TEX48,
CARD14, BNIPL, CFAP206, PMCH, ITK, GDNF, CBFA2T3, LY6H, SMC1B, TNIP3, DEPP1, UBA7, LOC122526780, RD3, OTOP2, GNL2, TMEM203, IL16, KIF14, FBXO39, EGR2, SGSH, RTN4RL1, TAF4B, SPMIP7,
WFDC13, SPMIP3, TBX20, NR2C2AP, GDF10, MRPL55, MS4A6E, RNF222, ABCB11, GPRC5A, AGR3, PHB1, PTPN22, DIDO1, AMER2, TAS2R10, SKOR1, PRTN3, RASSF2, HOXB2, SLC1A2, COXFA4L2, CELF3, FBXO40, DDX43,
TNFSF9, OR2A5, HNF4A, PLVAP, RGS11, BIRC7, DPRX, CDH22
